riboflavin
Homo sapiens, DSigDB

Evidence: expression signature from Connectivity Map microarrays

Up in MCF7 cells (2):
CYP1A1 CYP1B1
